ricinine-6067
Homo sapiens, Harmonizome dataset CMAP Signatures of Differentially Expressed Genes for Small Molecules

Set type: small molecule perturbation
Association: gene-small molecule associations by differential expression of gene following small molecule perturbation
Measurement: gene expression by microarray

Increased expression (97):
ADCY2, ADGRA2, ALDH5A1, ATOSB, ATP10B, BMP8B, BORCS6, C19orf73, C1orf54, CACNB1, CALD1, CCZ1, CD300A, CD7, CDC42EP3, CFAP70, CTNNA1, CYP1A1, CYP2C9, CYP4B1, DCAF4, DGCR8, DMBT1, DNM3, DPP4,
DST, EGFL6, EXOC7, FBLN1, FBXW10B, FLT3LG, FUT6, GBP2, GK3, GNG7, GPM6A, GRK5, GSTM5, HAPLN1, HFE, HKDC1, HLCS, HYMAI, IGFBP3, IL33R, ISG20L2, ITGB3, KCNA5, KCNB1, KHK,
KLF6, LAMP1, LILRA6, LPAR3, LRRC23, LY86, MAPK8, MPP2, MX1, MYT1, OVGP1, P2RY13, PEG10, PIPOX, PLCD1, PLK3, PML, POFUT1, PPP2R2B, PRX, PTGDS, RGS10, RGS5, RRP12, SAFB,
SAMD9, SDS, SFTPB, SH2D3A, SLC19A3, SMIM14, SNCA, SNHG14, SOSTDC1, SPTB, SPTBN1, TBX3, TCF4, TNFRSF10C, TRPC3, TSSK1B, UBE2I, VCX2, VIPR1, XIST, YIPF4, ZNF440

Decreased expression (98):
- ERN2 (endoplasmic reticulum to nucleus signaling 2)
- FKBP10 (FKBP prolyl isomerase 10)
- RUSC2 (RUN and SH3 domain containing 2)
- STX1A (syntaxin 1A)
- USP20 (ubiquitin specific peptidase 20)
- CNKSR1 (connector enhancer of kinase suppressor of Ras 1)
- PRR4 (proline rich 4)
- CTDP1 (CTD phosphatase 1)
- AFAP1 (actin filament associated protein 1)
- ACTL8 (actin like 8)
- ALPK1 (alpha kinase 1)
- ZNF606 (zinc finger protein 606)
- WNT10B (Wnt family member 10B)
- OLFML2A (olfactomedin like 2A)
- FGL1 (fibrinogen like 1)
- CHRM3 (cholinergic receptor muscarinic 3)
- ALS2CL (ALS2 C-terminal like)
- PDK4 (pyruvate dehydrogenase kinase 4)
- FMOD (fibromodulin)
- CUL9 (cullin 9)
- TOP6BL (TOP6B like initiator of meiotic double strand breaks)
- PPP1R14D (protein phosphatase 1 regulatory inhibitor subunit 14D)
- LENEP (lens epithelial protein)
- UBQLN4 (ubiquilin 4)
- BCL11B (BCL11 transcription factor B)
- RCAN3 (regulator of calcineurin 3)
- LMTK2 (lemur tail kinase 2)
- EFNA3 (ephrin A3)
- NKX3-2 (NK3 homeobox 2)
- PMCHL1 (pro-melanin concentrating hormone like 1 (pseudogene))
- PIGN (phosphatidylinositol glycan anchor biosynthesis class N)
- F2R (coagulation factor II thrombin receptor)
- DUSP8 (dual specificity phosphatase 8)
- PRELID3A (PRELI domain containing 3A)
- TRAPPC14 (trafficking protein particle complex subunit 14)
- TMEM209 (transmembrane protein 209)
- RNF121 (ring finger protein 121)
- HERC6 (HECT and RLD domain containing E3 ubiquitin protein ligase family member 6)
- GABRB2 (gamma-aminobutyric acid type A receptor subunit beta2)
- CD82 (CD82 molecule)
- KIR2DS1 (killer cell immunoglobulin like receptor, two Ig domains and short cytoplasmic tail 1)
- TAOK1 (TAO kinase 1)
- ZNF804A (zinc finger protein 804A)
- RHBDF2 (rhomboid 5 homolog 2)
- MDM4 (MDM4 regulator of p53)
- ODAD2 (outer dynein arm docking complex subunit 2)
- MYLK (myosin light chain kinase)
- GABRR2 (gamma-aminobutyric acid type A receptor subunit rho2)
- MRPL2 (mitochondrial ribosomal protein L2)
- CHRNA6 (cholinergic receptor nicotinic alpha 6 subunit)
- DGAT1 (diacylglycerol O-acyltransferase 1)
- ERO1A (endoplasmic reticulum oxidoreductase 1 alpha)
- LAMB2 (laminin subunit beta 2)
- KRT24 (keratin 24)
- USP19 (ubiquitin specific peptidase 19)
- ABI3BP (ABI family member 3 binding protein)
- HNRNPA3P1 (heterogeneous nuclear ribonucleoprotein A3 pseudogene 1)
- SLC44A1 (solute carrier family 44 member 1)
- RFTN1 (raftlin, lipid raft linker 1)
- LIN7A (lin-7 cell polarity scaffold A)
- TRAIP (TRAF interacting protein)
- SLC38A10 (solute carrier family 38 member 10)
- ZNF428 (zinc finger protein 428)
- RAB3A (RAB3A, member RAS oncogene family)
- CDADC1 (cytidine and dCMP deaminase domain containing 1)
- CRIP1 (cysteine rich protein 1)
- GATA4 (GATA binding protein 4)
- EGFL7 (EGF like domain multiple 7)
- LOC100287590
- ZNF34 (zinc finger protein 34)
- ING4 (inhibitor of growth family member 4)
- BMP10 (bone morphogenetic protein 10)
- C8ORF60
- SIX1 (SIX homeobox 1)
- CIDEB (cell death inducing DFFA like effector b)
- NPIPB15 (nuclear pore complex interacting protein family member B15)
- TRPV6 (transient receptor potential cation channel subfamily V member 6)
- TMEM158 (transmembrane protein 158)
- SLPI (secretory leukocyte peptidase inhibitor)
- PER3 (period circadian regulator 3)
- SULT1B1 (sulfotransferase family 1B member 1)
- GIT1 (GIT ArfGAP 1)
- EHMT1 (euchromatic histone lysine methyltransferase 1)
- NME5 (NME/NM23 family member 5)
- KCNF1 (potassium voltage-gated channel modifier subfamily F member 1)
- DNAL4 (dynein axonemal light chain 4)
- MAGEF1 (MAGE family member F1)
- IRAK4 (interleukin 1 receptor associated kinase 4)
- TH (tyrosine hydroxylase)
- LOXL3 (lysyl oxidase like 3)
- PHLPP1 (PH domain and leucine rich repeat protein phosphatase 1)
- RPL23AP32 (ribosomal protein L23a pseudogene 32)
- SCN1B (sodium voltage-gated channel beta subunit 1)
- PORCN (porcupine O-acyltransferase)
- GASK1B (golgi associated kinase 1B)
- SERPINA5 (serpin family A member 5)
- RAD54L2 (RAD54 like 2)
- C3orf18 (chromosome 3 open reading frame 18)
